Gene set: CPC013 HEPG2 6H-BRD-K49865102-10.0
Species: Homo sapiens
Database: Enrichr library LINCS L1000 Chem Pert
Set type: genes differentially expressed after treatment with a drug or compound
Resource: https://clue.io/

Up-regulated or higher (42):
- ABCE1 (ATP binding cassette subfamily E member 1)
- ADIPOR2 (adiponectin receptor 2)
- ANK1 (ankyrin 1)
- ANKRD12 (ankyrin repeat domain 12)
- ASCL1 (achaete-scute family bHLH transcription factor 1)
- B3GNT3 (UDP-GlcNAc:betaGal beta-1,3-N-acetylglucosaminyltransferase 3)
- C19orf53 (chromosome 19 open reading frame 53)
- CALCRL (calcitonin receptor like receptor)
- CD81 (CD81 molecule)
- CDK1 (cyclin dependent kinase 1)
- CDK10 (cyclin dependent kinase 10)
- CEP135 (centrosomal protein 135)
- CLN3 (CLN3 lysosomal/endosomal transmembrane protein, battenin)
- CMPK1 (cytidine/uridine monophosphate kinase 1)
- COX7A2 (cytochrome c oxidase subunit 7A2)
- COX7B (cytochrome c oxidase subunit 7B)
- CREBBP (CREB binding lysine acetyltransferase)
- DLGAP2 (DLG associated protein 2)
- ECEL1 (endothelin converting enzyme like 1)
- EP300 (EP300 lysine acetyltransferase)
- EPB41L1 (erythrocyte membrane protein band 4.1 like 1)
- FAM163A (family with sequence similarity 163 member A)
- GABRA6 (gamma-aminobutyric acid type A receptor subunit alpha6)
- GNG5 (G protein subunit gamma 5)
- GOLGB1 (golgin B1)
- GPR37 (G protein-coupled receptor 37)
- HCG4B (HLA complex group 4B)
- IGHM (immunoglobulin heavy constant mu)
- IL16 (interleukin 16)
- INPP5D (inositol polyphosphate-5-phosphatase D)
- ISL1 (ISL LIM homeobox 1)
- ITFG1 (integrin alpha FG-GAP repeat containing 1)
- LOXL1 (lysyl oxidase like 1)
- MBNL1 (muscleblind like splicing regulator 1)
- NOSIP (nitric oxide synthase interacting protein)
- NPR2 (natriuretic peptide receptor 2)
- OXCT1 (3-oxoacid CoA-transferase 1)
- PKIG (cAMP-dependent protein kinase inhibitor gamma)
- PPP1R17 (protein phosphatase 1 regulatory subunit 17)
- SHTN1 (shootin 1)
- TMEM258 (transmembrane protein 258)
- ZNF512B (zinc finger protein 512B)

Down-regulated or lower (73):
- ACTG1 (actin gamma 1)
- ADAMTS7 (ADAM metallopeptidase with thrombospondin type 1 motif 7)
- AK2 (adenylate kinase 2)
- AKR1B1 (aldo-keto reductase family 1 member B)
- ANXA11 (annexin A11)
- AP3S2 (adaptor related protein complex 3 subunit sigma 2)
- ARHGAP33 (Rho GTPase activating protein 33)
- ARPC2 (actin related protein 2/3 complex subunit 2)
- ASMT (acetylserotonin O-methyltransferase)
- ATP2B1 (ATPase plasma membrane Ca2+ transporting 1)
- BBIP1 (BBSome interacting protein 1)
- BICD2 (BICD cargo adaptor 2)
- BMP15 (bone morphogenetic protein 15)
- C2 (complement C2)
- CA4 (carbonic anhydrase 4)
- CALU (calumenin)
- CAPN10 (calpain 10)
- CARMIL1 (capping protein regulator and myosin 1 linker 1)
- CCDC144A (coiled-coil domain containing 144A)
- CCL5 (C-C motif chemokine ligand 5)
- CCR9 (C-C motif chemokine receptor 9)
- CD6 (CD6 molecule)
- CDC14B (cell division cycle 14B)
- CDC40 (cell division cycle 40)
- CEP131 (centrosomal protein 131)
- CEP72 (centrosomal protein 72)
- CETN2 (centrin 2)
- CHRNG (cholinergic receptor nicotinic gamma subunit)
- COPZ2 (coat protein complex I subunit zeta 2)
- CPOX (coproporphyrinogen oxidase)
- CYP4A11 (cytochrome P450 family 4 subfamily A member 11)
- DBH (dopamine beta-hydroxylase)
- DDIT4 (DNA damage inducible transcript 4)
- DGAT1 (diacylglycerol O-acyltransferase 1)
- DHRS7 (dehydrogenase/reductase 7)
- DKK3 (dickkopf Wnt signaling pathway inhibitor 3)
- DRAM1 (DNA damage regulated autophagy modulator 1)
- EBLN2 (endogenous Bornavirus like nucleoprotein 2)
- EDA2R (ectodysplasin A2 receptor)
- EHMT1 (euchromatic histone lysine methyltransferase 1)
- EIF4E2 (eukaryotic translation initiation factor 4E family member 2)
- ENPP1 (ectonucleotide pyrophosphatase/phosphodiesterase 1)
- FAM149B1 (family with sequence similarity 149 member B1)
- FAM153A (family with sequence similarity 153 member A)
- FGF5 (fibroblast growth factor 5)
- GFRA3 (GDNF family receptor alpha 3)
- GINS4 (GINS complex subunit 4)
- GPR137 (G protein-coupled receptor 137)
- GTF3C2 (general transcription factor IIIC subunit 2)
- GZMB (granzyme B)
- HBB (hemoglobin subunit beta)
- HCN2 (hyperpolarization activated cyclic nucleotide gated potassium and sodium channel 2)
- HDAC6 (histone deacetylase 6)
- HNF4A (hepatocyte nuclear factor 4 alpha)
- HTR5A (5-hydroxytryptamine receptor 5A)
- JPT2 (Jupiter microtubule associated homolog 2)
- KCTD5 (potassium channel tetramerization domain containing 5)
- LAMP5 (lysosome associated membrane protein 5)
- NALF1 (NALCN channel auxiliary factor 1)
- NOX1 (NADPH oxidase 1)
- PLS1 (plastin 1)
- PSMD10 (proteasome 26S subunit, non-ATPase 10)
- REEP5 (receptor accessory protein 5)
- SH3BP5 (SH3 domain binding protein 5)
- SLC5A6 (solute carrier family 5 member 6)
- SMNDC1 (survival motor neuron domain containing 1)
- SPAG7 (sperm associated antigen 7)
- TCERG1 (transcription elongation regulator 1)
- URI1 (URI1 prefoldin like chaperone)
- WNT7A (Wnt family member 7A)
- WSB2 (WD repeat and SOCS box containing 2)
- YJU2 (YJU2 splicing factor homolog)
- YRDC (yrdC N6-threonylcarbamoyltransferase domain containing)
